Set: GSE133286,GSE133299 1 V 0 TEPOXALIN HUMAN
Species: Homo sapiens
Database: Enrichr library RummaGEO DrugPerturbations 2025
Study: GSE133286, GSE133299
Set type: genes differentially expressed after treatment with a drug or compound
Resource: https://rummageo.com/

Up-regulated or higher (134):
ABCD3, ABHD15, ACSL1, ACTG1, ADIPOR2, ADORA2B, ADRM1, ALAS1, AP3D1, AQP12B, AQP8, ARHGAP29, ATF4, BICDL1, BNIP3L, BTBD3, CARNMT1, CCNYL1, CDC34, CEMIP, CEMIP2, CHSY1, CLDN7, CNN3, CORO1C,
CREG1, CRLS1, CRTC3, CSRP1, CTDP1, DENND5A, DOP1B, DYNLL1, EHD4, ENO2, EPAS1, EPB42, ESYT1, FGD6, GDE1, GDF11, GOLIM4, H1-2, H3C13, HABP4, HEPACAM2, HNF1A, HSD17B4, IBA57, IDI1,
IGFBP5, JPH1, KCTD5, KDM3A, KLF10, KRT8, LONRF3, LPCAT3, LPIN1, MAP3K14, MAPK8IP1, METTL1, MICAL2, MIDN, MKNK2, MOAP1, MTSS2, MYC, MYH9, NDUFV3, NOCT, NR4A1, OXSR1, PCDH1, PDHX,
PDP2, PFDN2, PHC2, PHLDA2, PIM3, PITPNB, PITRM1, PLIN2, PNPLA2, PPCS, PPP2R2A, PRAG1, PTPRR, RAB30, RAB40AL, RASSF3, RBM14-RBM4, RHOB, RHOF, RHOU, RHPN2, RLF, RNF111, RNF168, RREB1,
SERPINI1, SERTAD1, SGK1, SHB, SKI, SLC2A1, SLC38A4, SLC67A2, STARD4, STK10, STK40, STXBP1, TFRC, TGFA, TINAGL1, TLE3, TMEM165, TMPRSS7, TNFRSF12A, TNFRSF21, TOB1, TPD52L2, TRIM36, TRIOBP, TXLNG,
USP22, VASP, VPS37B, YWHAG, ZBED4, ZFP36L2, ZKSCAN2, ZNF160, ZNF581

Down-regulated or lower (115):
ABCB6, ABCC2, ACKR3, AGO4, ALPP, AMOTL1, APBA1, ARHGAP9, ARID5B, ATF7-NPFF, ATF7IP, BCL2L15, BICC1, BMF, BORA, C12orf71, C20orf202, C3orf85, C9orf152, CCDC71L, CD24, CDC25C, CEACAM21, CELSR1, CEP162,
CFTR, CLN3, CNTRL, CTTNBP2, CXCR1, CYTIP, DENND2B, DENND2D, DNAAF3, DOK4, ERBB3, FAM184B, FGF3, FGFBP1, FMNL3, FOXN3, GAL3ST3, GALNT5, H3C13, HAPLN4, HGD, HNF1B, HOXC11, HSPB3, HYLS1,
ITGA9, KBTBD7, KIF20A, KIF20B, KITLG, KRT23, LRATD1, LRRC2, LSM11, MAB21L3, MFAP3L, MOGAT3, MPP4, MYH7B, NECTIN4, NEURL1B, NRP1, OLFML3, OLR1, OR2A25, OXER1, PANK1, PAPPA, PAQR8, PCOLCE,
PDE3A, PER3, PGM5, PIWIL2, PLEKHS1, PRICKLE1, PRLHR, PROK1, PROM1, PTPRU, RBL1, REDIC1, RGMB, RIN2, RNF212, SAMD9, SCRN1, SGIP1, SLC5A9, SLC6A17, SLC6A4, SORBS2, SORCS3, SPAG6, STING1,
STX3, SYN2, SYNPO, SYT1, SYTL5, TGM3, THBS1, TNFRSF19, TNS3, TRPC7, UNKL, VAV3, WASHC2C, WWC2, ZCCHC24
